# Egr1 KO mouse GSE16974 sample 553

Organism: Mus musculus
Source: Enrichr library Gene Perturbations from GEO
Set type: genes differentially expressed after knockdown, knockout, mutation or overexpression of the named gene
Resource: http://www.ncbi.nlm.nih.gov/geo/

Up-regulated or higher (268):
Snrpd2, Mrfap1, Ndufa8, Sumo2, Nxnl2, Cct5, Akr1a1, Vopp1, Pomp, Stard4, Aggf1, Cds1, Tprg1l, Rpl34, Pttg1, Mak, Rbp3, Mgarp, Rpl5, Tcp1, Pgam1, Upf3a, Tulp1, Fam171b, Zbtb22,
Prpf8, Ndufa13, Rpl4, Aldoc, Hspb6, Ahcyl1, Trappc2b, Ufsp2, Gm12508, Prkab1, Bud31, Gm12481, Lamtor1, Eef2, Rps5, B230214O09Rik, Arl3, Guca1a, Ccdc24, Cpt1a, Usp2, Scg5, Rgs9bp, Cox6b1, Dmxl2,
Fbxo9, Vtn, Mbnl1, Prom1, Ptp4a2, Atp5mj, Fam162a, Cnga1, Fkbp3, Vmp1, Cdr2, Prcd, Crb1, Esco1, Guca1b, Rpl23, Bnip3, Rps27rt, Sag, Taok3, A930003A15Rik, LOC100503055, Slc4a10, Egr1, Ndrg3,
Dbp, Glb1l2, Ndufa5, Unc13b, Ppa2, Arhgef26, A930036K24Rik, Rps4x, Mylk, Tkt, Vbp1, H1f2, Ca2, Saraf, Unc119, Impdh1, Dyrk2, Fyco1, Gstp1, Atp5mk, H3f3b, Clasp1, Rab7, BC027072, Supt5,
Hacd3, Rp1l1, C1qbp, Nr2e3, Gpi1, Pink1, Ramac, Epas1, Slc16a6, Samd11, Adcy1, Tab3, Ppa1, Rps11, Rab28, Uqcrfs1, Rps7, Gng3, Rps17, Pla2g7, Cplx4, Klf9, Hpcal1, Pcna, Rpl7a,
Dctn3, Rpgrip1, Acadm, Tdrd7, Tnfaip3, Gm16409, Gm16374, Reep6, Pcmtd2, Ift74, Ndufb9, Wdr6, Calr, Frmpd2, Rpl7, Rs1, Gm10709, Abca4, 1810009A15Rik, Epb41l2, Ndufa12, Ndufs3, Rpl35a, Pdc, LOC100044627,
Fscn2, Ddb1, Itm2c, Dctn1, Rpl18a, Hbb-b1, Vldlr, H2bc13, LOC100048552, Pfkl, Nrl, Oaz1-ps, Polr2k, Atp6ap1, Ankrd33b, Cplx3, Rpl17-ps10, Wdr17, Ndufv3, Rom1, Vcp, Mcts1, Hnrnpa0, Cst3, Gde1,
Psma4, Psma2, Actg1, Ubc, Sec22b, Stxbp1, Snhg8, Cyc1, BC023829, Snx3, Rtraf, Eif3f, Fxyd6, Rps16-ps2, Rho, Naca, Rtn1, Mrpl22, Cfap36, H2ac25, Ormdl1, Pfdn1, Ndufs8, Rpl26, Tma7,
Gm10268, Rtbdn, Snrk, Phax, Ndufs1, 9230108I15Rik, Ypel2, Osbpl1a, Scamp1, Ncoa1, Smim13, Srp54a, Chmp2a, Pde6a, Add1, Ift43, Glmn, Rps6-ps4, Map4k3, Ppia, Lpcat1, Ankrd33, Egflam, Mir124-2hg, Gm9790,
Sh3gl2, 6720462K09Rik, Cops4, Uqcrb, Rpl22, Rpl24, Ddit4, Pgk1, Pde6b, Upf3b, Cfl1, Ndufs2, Sparc, Eif3e, Rps3a1, Kcnb1, Spc25, 3010001F23Rik, Pde6d, H2bc4, Eno1b, Gngt1, Opn1mw, Gnat1, Hk2,
Rps14, Prnp, Rps18-ps6, Adam9, 2810037O22Rik, GM19858, Rpl9, Dennd5a, Sdhaf4, Rpl15, Pacsin2, Nlk, Fam3c, Fam53b, Pdzph1, Rragc, Mcfd2, Rpl36

Down-regulated or lower (332):
Cngb1, Dhx15, Ctsd, Gm19579, Amy1, Aplp2, Usp33, Prph2, GM19420, Tuba1a, Epm2aip1, Cox5a, Tspoap1, BC030499, Slc17a7, Clk1, Ndfip1, Eif1, Hnrnpu, Gng13, A330023F24Rik, Rab6a, Ndufa1, Srsf1, Gnb2,
Zcchc18, Abca8a, Psmc4, Selenok, Btbd10, Ppp1cb, Pde6g, Rcn2, H2az1, Syt4, Pisd-ps3, Ptges3, Rpl13a, Snap25, Marcks, Itm2b, Slc6a1, Ivns1abp, Podxl2, Oaz1, Ftl1, Ptma, Ywhae, H3f3a, Ero1a,
Atp6ap2, Rps9, Sv2a, 9630010G10Rik, Rbm7, Meg3, 3000002C10Rik, Gabrr1, Cbx3, Hars1, Luc7l3, Rps29, Hnrnph3, Zbtb18, Dnaja1, Eif1b, Nudt3, Sos2, Slc25a4, Ywhaq, Canx, Clstn1, Pcbp1, Rsrp1, Adipor1,
Bex1, Stk25, Pacsin1, Csde1, Ptgds, GM20253, Atp5pd, Neurod4, Agpat3, Atp5pb, Shisa4, Elovl2, Ptprn, Hnrnpdl, Eef1a1, Drd1, Ndrg2, Wdr1, Tob1, Ccn2, Eif2s3x, Rbp1, Pcbp4, Fth1, Pfkm,
Matr3, Ddx5, Srsf3, Rps28, Lgalsl, Nptn, Fbxl16, Hmgb1, Rps10, Atp2b1, Rogdi, Rgr, Elovl4, Serinc1, Hnrnpa2b1, Celf4, Hsp90ab1, Ice1, Chsy1, Cox6c, Aco2, Arl6ip1, Ogt, Cltc, Rps13,
Col6a1, Gm6788, Scg2, Acsl3, Hmgn1, Mff, Tuba1b, Gm5805, Cryaa, Sbk1, Gm10335, Crygs, Sf3b1, Malat1, Clu, Crygb, Appl2, Trf, Macroh2a1, Spock2, Col9a1, Ckb, Nr2f1, Stk35, Atp1a3,
Pcp2, Trnp1, LOC630855, Pcsk1n, Gpm6a, Mapre3, Cited2, Atraid, Rpl38, H3f5, Fkbp8, Ccni, Hmgn2-ps1, Gm2710, Ldha, Snhg14, Rnps1, Ybx3, Ran, Cpe, Glrb, Tob2, Hnrnpk, Atp6v0c, Manf,
Rps27a, Cacybp, Cry1, Tspan13, Ndufc1, Atp1b1, Zfp385a, Rplp0, Cryba1, Psip1, Gabarap, Klhl9, Hspa1b, Eid1, Glul, Hmgn3, Ddx17, Rab3a, Leng8, Camk2b, Atp1b2, Eif4a2, Rbm3, Chgb, Rps21,
Ubb-ps, Rhot2, Psmb7, Tomm20, Atp1b3, Tfap2b, Eno2, Gria2, Btg1, Chtop, Rpl41, Skp1, Crybb2, Wbp2, Snhg11, Lrit1, Pcdhb9, Hnrnpm, Cadps, Eif5a, Rplp1, Vamp2, Opn1sw, Rpl31-ps12, Iqschfp,
Fos, Fau, Syp, Gnb3, Itgb8, Polr2l, Calm1, Atp5mc3, Tmed2, Hsph1, Prdx6, Cnbp, Calm3, Psap, Mtch1, Ndrg4, Crebzf, Gt(ROSA)26Sor, Fbxo11, Gm5526, Icmt, Rps24, Ttr, Sv2b, Ythdc1, Gucy1b1,
Mapre2, Rps2, Ndufb6, GM19558, Synpr, Ccndbp1, Septin7, Xbp1, LOC100503721, Ywhah, Nrep, Btf3, Atp5f1b, Gad1, Arxes2, Ywhag, Dynll2, Khdrbs3, Pisd-ps1, Nap1l5, Wsb1, Hk1, Dvl1, Ndn, Gnb1,
Pabpn1, Maged1, Pnisr, Tusc3, Sfpq, BC094435, Pfn1, Gm8203, Dusp4, Rpl17, Kcnj14, Tspyl4, Sgk1, Gm3150, Ccdc136, Strip2, Tspyl1, Eef1a2, Aplp1, Pgrmc1, Hspa8, Mreg, Gm4354, Snx17, Eef1b2,
Coxfa4, Tpi1, Hsp90aa1, Slc25a22, Bhlhe22, Lrrc58, Rab5a, Gm4076, Actb, Cbx6, Hspa5, Rpl39-ps1, Tubb2a, Plekhb1, Nr4a1, Acin1, Pkm, Cryab, Morf4l2, Flcn, Mat2a, R3hdm2, Hnrnph2, Hsp90b1, Rplp2,
Dus3l, Cacna2d3, Ddx3x, Hnrnph1, Cdkn1b, Calm2

Study: GSE16974
